Set: NN-Dimethylformamide-140 mg/kg in Saline-Rat-Spleen-0.25d
Species: Rattus norvegicus
Database: Enrichr library DrugMatrix
Set type: genes differentially expressed in rat or human cells and tissues after a compound
Resource: https://ntp.niehs.nih.gov/drugmatrix/

Up-regulated or higher (288):
Gga3, Slc7a12, Ccl5, Pkd2, Pcmtd2, RT1-Da, Adra1d, Cavin3, Atp5pb, Spon2, Abi1, Faap24, Deaf1, C1qa, C9h2orf69, Slc6a18, Hrg, Srrm2, Dpf1, Tat, Myo9b, Ppm1f, Ddx24, Acp5, Ninj1,
Nrbp1, Dapk1, Trnt1, Gpnmb, Cd48, Haao, Ccdc12, Id3, Psmd11, Usp2, Mtus1, Glmp, Tmem176a, Gpha2, Gorasp1, Stx1b, Cyp2c22, Adra1b, B3gnt7, Septin5, Rai14, Mgp, Clic2, Shank3, Rpsa,
Scn7a, Rnasek, Smco4, Hrk, Katnbl1, Gss, Rassf5, Pcsk7, Sap30bp, Vps72, Slc7a7, Ly86, Rarres2, Cd8b, Psme2, Atp5po, Alpk3, Hck, Dusp2, Cd74, Kti12, Prg2, Sstr2, Pkib, Cyb5a,
Cxxc5, Dusp7, Crmp1, Gatad2b, Gpr21, Agxt2, Or7a38e, Anapc2, Muc17, Rps15, C5ar1, Tmed10, Jkamp, Papss1, Serpini2, Arfgef1, Bud23, LOC366772, Asgr2, Dohh, Orm1, Slu7, Pklr, Scn4a, Mbd3,
Il18, Gstp1, Jun, Tns1, Eva1b, Ghdc, Pld2, Cxcl10, Pmp22, Abhd8, Rpp30, Tnf, Prpsap2, Ggh, Pttg1ip, Setd1a, Rhoc, Selenow, Prdx1, Gstt3, Fth1, Arhgap8, Rab8b, Src, Atp1a3,
Gldc, C1qb, Tnfsf12, Aldh3a2, Hfe, Neu2, Tp53, Polr2i, Fxyd2, Stap1, S100b, Smad5, Dmac1, Atp5mc1, Popdc2, Zranb3, RT1-DMa, Cav1, Slc4a1, Mgat3, Acta1, Olr1, Chd3, Gpr12, Dbndd2,
Adora3, Ccl6, Creld2, Map3k12, Cox14, Cdc42, Cavin1, Marcks, Emc6, Cblb, Foxn3, Vps51, Acsl4, Nkg7, Rhog, Idh3g, Foxa3, Ccdc59, Pcyt1a, Cxcl16, Banf1, Pip4k2a, Akr1b1, Il2rb, Thpol1,
Bin1, Vamp2, Ppp4r3a, Gpx3, Asic3, Atp6v1f, Dynll1, Pgap6, Hal, Hip1, Srgn, Serpina3m, Mxd4, Capn15, Fkbp1a, Mag, Bach1, Hand1, Dab2ip, Mmp2, Slk, Cox5a, Cd63, Anxa1, Fcgrt,
Mgat1, Chrna1, Elmo2, Lat, Cd8a, Rps17, Churc1, Fcgr3a, Gzma, Sec31a, Vsir, Slc45a3, Kcnj5, Cxhxorf38, Tln2, Sars1, Ccng1, Inpp5b, Ctss, Adcy4, Ceacam9, Creb1, Slc25a3, Hmga2, Vcam1,
Myo9a, Rab11b, Lage3, Khk, Rgs19, Ptpn7, Mrps5, Mllt6, Ccr5, Sertad2, Nptxr, Aif1, Akap4, Tpsb2, Inhbe, Sh2b1, Ak3, Capn9, Rrp7a, Efnb3, Clcn1, Gpsm3, Ndufb10, Pabir1, Prph,
LOC498277, Leng9, Npy, Csrp1, Baat, Sec11a, Rpl10, Rab43, Vamp4, Pip5k1c, Mtmr9, Sox18, Psma1, Tsc22d4, P2rx2, Hmox1, Tacr1, Cxcl11, Ptpn6, Kcna2, Pola2, Nfkb1, Cyp1a1, Slc6a11, Gsta2,
Rpl29, Bsg, Exoc3l4, Sctr, Dpm2, Lypla2, Lamtor1, Abtb2, Shmt2, Tmt1a, Camk2g, Rps11, Asxl1

Down-regulated or lower (312):
Slc16a1, Eif2s2, Fbxo7, LOC120102456, Lbr, Mier1, Nap1l4, H2az2, Ostf1, Rpl39, Cox7b, Atp5mc3, Snrpel1, Flna, Usp1, Gda, Zmat2, Sparc, Rsl1d1, Tfam, Nup210, Ptpa, Rbbp7, Usp5, Psmc2,
Psmd2, Ppa1, Ubqln1, Supt16h, Anp32e, Mrfap1, Rps19, Plac8, Mcm4, Sf3b2, Sdcbp, Gnb1, Kifc1, Cdc50a, Xpo7, Lgals3bp, Ldha, Cdkn2c, Cxcl12, Rack1, Cndp1, Pik3cd, Trir, Puf60, Ifit1,
Ccna2, Selenof, Srsf5, Prc1, Cenpt, Bpgm, Ca2, Cd36, Fem1b, Tmed9, Tmem14c, Brox, Cyb561a3, Slc40a1, Tardbp, Fam76a, Ubr7, Tcp1, Cops4, Cul3, Sert1, Snx5, Dlgap5, Hspa8, Snrnp200,
Fbl, Fam117a, Vdr, Npc2, Pacsin2, Hspa5, Eef1g, Cpeb4, Emb, Cope, Phb2, Adss2, Lamtor2, Prps1, Ran, Usp18, Fermt3, Otud4, Fancd2, Chchd3, Isca1, Etf1, Zfp36l2, Snx3, G3bp2,
Ndufb8, Lcp1, Spcs3, Eef1b2, Uqcrh, Tmem256, Cdv3l1, Bnip3l, Ndel1, Ybx3, Mkrn1, Marchf6, Ldhal1, Actl6a, Cks2, Rps8, Arhgap11a, Ubl3, Serbp1, Prdx2, Mpp1, Pnp, Smap2, Samd9, Morc3,
Fam111a, Usp38, Rpl12, Gpcpd1, Rps20, Hnrnpa1, Atad2, Psmd4, Psme4, Fam174a, Cinp, Trak2, Tceal8, Haus4, Cnot10, Rps10, Tmed2, Dek, Cisd1, Prpf3, Alas2, Timm13, Ankrd13c, Usp32, Hspe1,
Minpp1, Guk1, Lars1, Ptcd3, Rnps1, Canx, Stmn1, Cnppd1, Eif5, Wbp2, Copa, Fcna, Pdcd6ip, Atg101, Txnip, Tfrc, Slc25a36, Gypc, Zfx, Usp7, Tmem50a, Farsb, RGD1563521, Mki67, Hmgb2,
Pon2, Septin4, Rps6, Tmpo, Slc20a2, Tubb5, Anapc5, Gsr, Lsp1, Acyp1, Cmpk1, Son, Top1, Shisa5, Zfand6, Nxt1, Vipr1, Hnrnpm, Fech, Amfr, Wipf1, Eif3h, Ckap5, Rnf10, Osbpl9,
C1qc, Tmcc2, Rrm1, Snx2, Atp6v0b, Ep300, Uba2, Cdk1, Atp5f1a, Akt2, Rpl21, Cotl1, Mthfd2, Tubb4b, Nlgn2, Gpbp1, Lsm5, Ncaph2, Ppp1cb, LOC685548, Dnajc9, Slc30a9, Paics, Rbm17, Rpl10a,
Mybl2, Taldo1, Pcbp1, Nsun2, Derl1, Lrba, Ctbp1, Ppp2r5c, Ypel4, Myadm, Gata1, Fen1, Sfpq, Psmb7, Nap1l1, Bcas2, Tmem134, Jchain, Hmgn1, Cnn2, Irf7, Psma5, Drosha, Bri3, Pck2,
Rsad2, Resf1, Tyrobp, Carhsp1, Polr2c, Vdac2, Pts, Alad, Hipk1, Glul, Rpl23, Pip5k1b, Itm2c, Txn1, Notch2, Abcb10, Lsm3, Ccni, Mmp14, Rfc1, Lig1, Gmfg, Cdk11bl1, Dazap1, Coa4,
Hnrnpk, Cggbp1, Tln1, Hk1, Psmb4, RGD1561181, Cdca8, Ola1, Rpl35a, Hemgn, Ifrd2, Ube2l6, Hbs1l, Slpi, Fcmr, C17h6orf62-ps1, Rbm39, Kel, Pmpca, Sltm, Dhrs11, Psmb10, Btf3, Memo1, Urod,
Rbm3, Rpl6, Os9, Lyar, Sae1, Mcm5, Irf9, Lamp1, Furin, Cnot8, Ets1, Rpl32
